Gene list: Dexamethasone Fetal liver burst-forming unit erythroid (BFU-E) cells 100 nM 12 hrs GSE63836
Species: Mus musculus
Database: Enrichr library RNA-Seq Disease Gene and Drug Signatures from GEO
Study: GSE63836
Set type: genes differentially expressed between conditions of a GEO RNA-seq study
Resource: http://www.ncbi.nlm.nih.gov/geo/

Up-regulated or higher (498):
Abcb10 Abce1 Abcg2 Acaa2 Aco1 Aco2 Actb Actg1 Actn4 Actr2 Actr3 Adcy7 Add2 Adk Ahcy Ak2 Akr1a1 Aldoa Ampd2 Ankrd13a Anp32b Anp32e Ap2a1 Ap2m1 Aplp2
Apobec3 Arf1 Arhgdia Arhgdib Arpc1b Arpc2 Arpc3 Arpc5 Arrb1 Asns Asnsd1 Atp5f1a Atp5f1b Atp5mc3 Atp5pb Atp6v1b2 Bax Baz1a Bcas2 Bex4 Blvrb Bsg Btf3 Bzw1 Cad
Calm1 Calr Canx Caprin1 Capza1 Capzb Casp3 Cat Cbx5 Ccng1 Cct2 Cct3 Cct4 Cct5 Cct7 Cct8 Cd24a Cd81 Cdc34 Cdc37 Cdk2ap1 Cdk4 Cdkn1a Cfl1 Chchd2
Clic1 Clint1 Cltc Cnbp Cnot1 Cox4i1 Cox6a1 Cpox Cs Csf2rb Csf2rb2 Csnk1a1 Ctsd Nopchap1 Dcaf7 Ddb1 Ddx17 Ddx21 Ddx39a Ddx3x Ddx5 Dgkz Dhx15 Dhx9 Dnaja1
Dnmt1 Eef1b2 Eef1g Eef2 Eif1 Eif2s3x Eif3a Eif3b Eif3c Eif3d Eif3e Eif3h Eif3i Eif3l Eif4a1 Eif4b Eif4g1 Eif4g2 Eif4h Eif5a Eif5b Eno1 Eprs1 Ermap Ero1a
Etf1 Etnk1 Ewsr1 Fam120a Fech Fermt3 Fkbp4 Fkbp8 Fth1 Ftl1 Furin Fus Gapdh Gars1 Gart Glipr2 Glo1 Glrx3 Glul Gm10123 Gm10275 Gm10359 Uba52rt Gm12671 Gm12918
Gm15500 Gm4332 Gm5641 Gm7536 Gm9843 Gmpr Gnai3 Gnas Golga7 Gpx1 Grb10 Gstp1 H2az1 H3f3a H3f3b Hdc Hdgf Hectd1 Hk1 Hmbs Hmgb2 Hmgb3 Hmgn2 Hnrnpa0 Hnrnpa1
Hnrnpa2b1 Hnrnpa3 Hnrnpab Hnrnpc Hnrnpf Hnrnph1 Hnrnpk Hnrnpm Hnrnpu Hnrnpul2 Hprt1 Hsp90aa1 Hsp90ab1 Hsp90b1 Hspa4 Hspa5 Hspa8 Hspa9 Hspd1 Hspe1 Hsph1 Huwe1 Idi1 Igf1r Ikzf1
Impdh2 Ints6l Ipo5 Itga4 Itgb1 Ivns1abp Jak1 Kel Kit Klhl23 Kpna2 Kpnb1 Lama5 Lamp1 Laptm5 Lars2 Ldb1 Ldha Lgals1 M6pr Man2a2 Mapre1 Mat2a Mbnl1 Mdh2
Mdm4 Metap2 Mki67 Mlec Mns1 Mob1b Morf4l1 Msn mt-Atp6 mt-Co1 mt-Co2 mt-Co3 mt-Cytb mt-Nd1 mt-Nd4 mt-Nd5 Mt1 Mt2 Mta2 Mthfd1 Mybbp1a Myl6 Mylk3 Naca Nap1l1
Nars1 Nasp Ncoa4 Nedd4 Nolc1 Nono Npm1 Ca2 Nrgn Nsun2 Nt5c3 Nucleolin Nxf1 Oaz1 Odc1 P4hb Pa2g4 Pabpc4 Parp1 Pcbp1 Pcna Pdcd6ip Pdia3 Pebp1 Pfn1
Pgam1 Pgk1 Picalm Gpi1 Pitrm1 Pklr Pkm Pnp Ppia Ppid Ppm1g Ppox Ppp1ca Ppp1cc Ppp2ca Ppp2r1b Prdx1 Prdx3 Prdx6 Prkab1 Prkar1a Prkar2b Prpf8 Prrc2a Psat1
Psma5 Psmb4 Psmc3 Psmd1 Psmd2 Psmd4 Ptbp1 Ptbp3 Ptma Ptp4a2 Ptp4a3 Rac2 Rack1 Ran Rbbp4 Rbbp7 Rbm3 Rcc2 Rhag Rnf10 Rpl10 Rpl10-ps3 Rpl10a Rpl10a-ps1 Rpl11 Rpl13
Rpl13a Rpl14 Rpl15 Rpl15-ps3 Rpl17 Rpl18 Rpl18a Rpl19 Rpl21 Rpl22 Rpl22l1 Rpl23 Rpl23a Rpl24 Rpl26 Rpl27-ps3 Rpl27a Rpl28 Rpl28-ps1 Rpl29 Rpl3 Rpl30 Rpl31 Rpl31-ps8 Rpl32
Rpl34 Rpl35 Rpl35a Rpl36 Rpl36a Rpl37 Rpl37a Rpl38 Rpl39 Rpl4 Rpl41 Rpl6 Rpl7 Rpl7a Rpl8 Rpl9 Rplp0 Rplp1 Rplp2 Rps10 Rps11 Rps12 Rps12-ps3 Rps13 Rps14
Rps15 Rps15a Rps16 Rps16-ps2 Rps17 Rps18 Rps19 Rps2 Rps20 Rps21 Rps23 Rps23-ps1 Rps24 Rps25 Rps26 Rps27 Rps27a Rps27l Rps28 Rps29 Rps3 Rps3a1 Rps4x Rps5 Rps6
Rps6-ps4 Rps6ka1 Rps7 Rps8 Rps9 Rpsa Rrm1 Rsrp1 Samsn1 Scd2 Sdha Serbp1 Serf2 Serinc3 Set Sf3b1 Sf3b2 Sf3b3 Sfpq Slc25a3 Slc25a5 Slc2a3 Slc3a2 Smarca5 Snrnp200
Snrnp70 Snrpb Sod1 Son Sord Spta1 Sptb Srp54b Srrm2 Srsf1 Srsf2 Srsf3 Srsf5 Srsf6 Ssb Tagln2 Taldo1 Tardbp Tcp1 Tfrc Tkt Tln1 Tmem131 Tmem14c Tmem40
Tnks2 Tnrc6b Tomm20 Top2a Top2b Tpi1 Tpm3 Tpr Tpt1 Tpt1-ps3 Trim25 Trip12 Tsc2 Tspoap1 Tuba1b Tuba1c Tubb5 Tubb4b Txn1 U2af2 Uba1 Uba2 Uba52 Ubb Ubc
Ube2d3 Ubr4 Ucp2 Unc13d Uqcrc1 Usp24 Vars1 Vcp Vdac2 Vim Vps13c Wapl Wdr26 Xpnpep1 Ybx1 Ybx3 Ywhae Ywhah Zfp36l2 Zfp106 Zranb2 Zwint

Down-regulated or lower (497):
Cdc25b, Slc43a1, Mcpt8, Dmtn, Hbq1a, GM11518, Prune2, Snx29, Lypd1, Serpinb10, Xpo7, Nos1ap, Lyz2, Cdc42ep5, Fcgr3, Ccdc85c, Osm, Katnal1, Mpp2, Ubash3a, Nek4, Capn3, Fxyd5, Src, Gbx2,
Scai, Adra2b, Abhd6, Gzmb, Scamp1, Maob, Pir, Vwf, Timp3, Mnat1, Ddit3, Gm28661, Gvin2, Pcx, Gadd45b, Atg14, Actn1, Irf8, Polr1h, Mgll, Pabpc1, Lpin2, Ifit1, Gmfg, Tmcc2,
Btn1a1, Cd226, Bmyc, Nyx, R3hcc1, F10, Samd11, Ctdspl, Ass1, Gpt2, Dennd2d, Ifitm2, Mtus1, Dok4, Gp9, Usp18, Fabp4, Atf5, Cmtm3, Plaat3, Rsad2, Siah1a, Sardh, Gp1bb, Fam43a,
Slamf1, Tmem109, Them6, Prtn3, Mpeg1, Nxnl1, Akap7, Jrk, Fcnb, Snx22, Mylip, Gsap, Slc22a23, Gsn, Gm9762, Slc7a11, Rhbdf1, Rasl11a, Myom1, Bsdc1, Pls1, Nrep, Gp6, Pear1, Il6st,
Mfap3l, DUSP13, Osbpl9, Frmd5, Slpi, Tent5c, Ulk1, Zfp704, Ckb, Alox12, Capn2, Prss50, Myl9, Rad23a, Slc43a2, Stk40, H2ac19, Cbx4, Tuba8, Mpl, Clec5a, Ift54, Il21r, Kif13a, Suco,
Rragb, Zfp111, Cpa3, Myct1, Irag1, Smtn, Prkcb, Uaca, Mmrn1, Gm14506, Papss2, Pde3a, Ndrg2, BC100530, Saxo6, Otulinl, Rundc3a, Acbd4, Tmem65, Mkrn1, Mavs, Akt3, Rhoj, Slc6a4, Phospho1,
Cma1, Atp6-ps, Ypel5, Gm7367, Rragd, Fgfrl1, Zyx, Tcp11l2, Meis1, Stradb, Igfbp4, Plac8, Trafd1, Trgc1, Diras2, Avpi1, H2ac25, Gpc1, Jun, H1f0, Pde5a, Adat2, Lrrc32, Pde3b, Oxtr,
Lancl2, Mpo, Rbpms2, Sirpa, Myo5c, Rab27b, Plxna2, Clec1b, Rab37, Ppip5k1, Atp1b2, Ptpn14, Muc13, Tdrkh, P2rx1, Plekha1, Pld4, Tesc, Tmem67, Gdf15, Mtss2, Celsr2, Kbtbd7, Ern1, Glrx,
Maged2, Gm7694, Chac1, Slc25a39, D5Ertd579e, Prokr1, Dnajb4, Kcnf1, Gng11, Jade3, Epb41, Ube2h, Prkab2, Fam107b, Tbc1d31, Shf, Tnfsf14, Gvin-ps4, Fkbp9, Gvin-ps2, Ptgir, Slc4a5, Serpinb2, Ankrd40, Gtpbp2,
Dnajb2, Ehd3, Tyrobp, Sfrp4, Gvin4, Zfp874a, Dapk2, Cavin2, FUT10, Niban1, Crcp, Sytl4, Jade2, Sppl2b, Anxa3, Prr5l, Pf4, Tcp11l1, Hesx1, Mylk, Ifitm3, Hbq1b, Cdr2, Hycc1, Dusp8,
Srgap3, Hba-a1, Bcr, Gpr150, Zfp1009, Tnk1, Snca, Il4ra, Tnfrsf21, Snrk, Ctsg, Trim58, Eps8l1, Tpm1, Gm15899, Pdzk1ip1, Plekha6, Gpcpd1, Artn, Ica1, Neto2, Hacd4, Ramp1, Ldlrad4, F2rl3,
Tmem131l, Cyb5r1, F11r, Cpeb4, Ctss, Cntln, Treml1, Hemgn, St6gal1, Vwa5a, Gm2a, Tgfb1i1, Hbb-bs, Agap1, Maml3, Sowaha, Eepd1, Irf7, Camp, Lcp2, Itga6, Tbx6, Ltbp2, Ro60, Cth,
Paqr9, Slc44a1, Atp8b4, F5, Hus1, Mcf2l, Ndrg4, Slc30a1, Fhl1, Stk10, Trim10, Gm29216, Tmem140, Ube2o, Nlrp6, St7, B3gnt7, Adgra3, Slc4a1, H2-K2, Slc22a4, Polr1has, Ypel4, Adrb2, Hba-a2,
Grap2, Stfa1, Agpat3, Cebpa, Erfe, Cxcl5, Pecam1, Gm5884, Med12l, Reln, Plekhm3, Plxnd1, Zfp945, Mxd3, Ophn1, Adm2, Pim1, Eef1akmt2, Cyfip2, Gvin1, Fars2, Gypa, Tubb1, Dst, Mmachc,
Isg15, Cfap119, Rsph9, Ifitm1, Rgs2, Dnmt3b, Ppbp, Specc1, Serpinb1a, Hk3, B4galt5, Cald1, G6B, Ston2, Peg3, Esam, Clu, Zfp41, Gadd45a, Capn5, Vash1, Calcoco1, Tpsg1, Tes, AW011738,
Abtb1, Ackr3, Tspan9, Prkca, Tbcel, Ccdc88a, Ppm1h, Exoc3l2, Gm10638, Rasgrp2, Ccl9, Slc23a1, Fhdc1, Gfap, Ypel3, Fcer1g, F2rl2, Lmnb2, Angptl4, Elmo1, Mdp1, Shb, Slc2a4, Pdgfb, Fam174b,
Abca8b, D030025P21Rik, Agrn, Cd276, Mycn, Serinc2, Cebpb, Mmel1, Cx3cr1, Bcl2l1, Thbs1, Gucy1a1, Ubap1, Tpcn1, Basp1, Tinagl1, Cybb, Cyth4, Hmox1, Slfn14, Zfhx2, Bpgm, H2-Q6, Sla2, Cd9,
Bbx, Ndufaf3, Ctsf, Lsp1, Fn3k, Dusp12, Bbc3, Prxl2c, Phldb1, Ugdh, Zfp703, Ighm, Il12a, Slc1a4, Trib3, Tifab, Sntb1, Apol11b, Itgam, Hpgd, Reep6, Nacad, Nphp1, Ksr1, Dyrk3,
Sqstm1, Epb41l1, Kpna2rt, Fam220a, Cyp11a1, Gnaq, Tspo2, Pi4k2a, Sox13, Cxxc5, Kcna3, Tmsb4x, Htatip2, Zscan26, Bcl6, Actr3b, Hectd4, Scin, Tuba4a, Acot2, Mospd1, Dennd4a, Slc14a1, Prg2, Arhgap28,
Gnaz, Dlg2, Naprt, Bpifc, Ikzf4, Gucy1b1, Zkscan8, Sh3pxd2a, Apol8, Trpc6, Oasl2, Angpt1, Myo1f, Ptgs1, Kcnj5, Exoc3l4, Fbxo30, Crlf1, BC055324, Ly6g6f, Nupr1, Pogk
